Organism: Homo sapiens
Source: Enrichr library LINCS L1000 Chem Pert
Set type: genes differentially expressed after treatment with a drug or compound
Resource: https://clue.io/

Up-regulated or higher (120):
- ADAMTS8 (ADAM metallopeptidase with thrombospondin type 1 motif 8)
- RPL39L (ribosomal protein L39 like)
- BBIP1 (BBSome interacting protein 1)
- LAMB4 (laminin subunit beta 4)
- CASP6 (caspase 6)
- CLOCK (clock circadian regulator)
- TMEM97 (transmembrane protein 97)
- INTS3 (integrator complex subunit 3)
- NPM1 (nucleophosmin 1)
- AKR1C1 (aldo-keto reductase family 1 member C1)
- CAMSAP2 (calmodulin regulated spectrin associated protein family member 2)
- ATP6V0E1 (ATPase H+ transporting V0 subunit e1)
- OR2W1 (olfactory receptor family 2 subfamily W member 1)
- TAF6 (TATA-box binding protein associated factor 6)
- GRTP1 (growth hormone regulated TBC protein 1)
- OGFOD3 (2-oxoglutarate and iron dependent oxygenase domain containing 3)
- SQOR (sulfide quinone oxidoreductase)
- BEX4 (brain expressed X-linked 4)
- KCNJ12 (potassium inwardly rectifying channel subfamily J member 12)
- TRIB1 (tribbles pseudokinase 1)
- GYPA (glycophorin A (MNS blood group))
- C2orf72 (chromosome 2 open reading frame 72)
- BCAP31 (B cell receptor associated protein 31)
- IL13RA1 (interleukin 13 receptor subunit alpha 1)
- DDIT4 (DNA damage inducible transcript 4)
- INPP5D (inositol polyphosphate-5-phosphatase D)
- LIPA (lipase A, lysosomal acid type)
- CDH17 (cadherin 17)
- KIF18B (kinesin family member 18B)
- LSM14A (LSM14A mRNA processing body assembly factor)
- ABHD6 (abhydrolase domain containing 6, acylglycerol lipase)
- PRCP (prolylcarboxypeptidase)
- PTPRJ (protein tyrosine phosphatase receptor type J)
- GOLGA2 (golgin A2)
- ARHGAP6 (Rho GTPase activating protein 6)
- UBQLN2 (ubiquilin 2)
- DBI (diazepam binding inhibitor, acyl-CoA binding protein)
- HIC2 (HIC ZBTB transcriptional repressor 2)
- RRAGA (Ras related GTP binding A)
- CCDC177 (coiled-coil domain containing 177)
- ITCH (itchy E3 ubiquitin protein ligase)
- DCK (deoxycytidine kinase)
- ZZEF1 (zinc finger ZZ-type and EF-hand domain containing 1)
- TIMP3 (TIMP metallopeptidase inhibitor 3)
- PNMA2 (PNMA family member 2)
- PRNP (prion protein (Kanno blood group))
- ERBB3 (erb-b2 receptor tyrosine kinase 3)
- SLC35B1 (solute carrier family 35 member B1)
- C8A (complement C8 alpha chain)
- GNL3L (G protein nucleolar 3 like)
- EIF4EBP2 (eukaryotic translation initiation factor 4E binding protein 2)
- DYNLL1 (dynein light chain LC8-type 1)
- ATP2B1 (ATPase plasma membrane Ca2+ transporting 1)
- SKIC2 (SKI2 subunit of superkiller complex)
- ANGPTL2 (angiopoietin like 2)
- C2orf68 (chromosome 2 open reading frame 68)
- BNIP3L (BCL2 interacting protein 3 like)
- GNAS (GNAS complex locus)
- CCDC59 (coiled-coil domain containing 59)
- IPO13 (importin 13)
- CNOT4 (CCR4-NOT transcription complex subunit 4)
- CCN2 (cellular communication network factor 2)
- NFX1 (nuclear transcription factor, X-box binding 1)
- RGS12 (regulator of G protein signaling 12)
- ATXN1 (ataxin 1)
- DDX4 (DEAD-box helicase 4)
- DIPK2B (divergent protein kinase domain 2B)
- DYNC1LI1 (dynein cytoplasmic 1 light intermediate chain 1)
- DCAF11 (DDB1 and CUL4 associated factor 11)
- AP1M2 (adaptor related protein complex 1 subunit mu 2)
- NPAS2 (neuronal PAS domain protein 2)
- RBMS1 (RNA binding motif single stranded interacting protein 1)
- AGL (amylo-alpha-1,6-glucosidase and 4-alpha-glucanotransferase)
- KHSRP (KH-type splicing regulatory protein)
- NR1H2 (nuclear receptor subfamily 1 group H member 2)
- FGFR2 (fibroblast growth factor receptor 2)
- ITM2B (integral membrane protein 2B)
- NOX4 (NADPH oxidase 4)
- ATG9A (autophagy related 9A)
- HTR3A (5-hydroxytryptamine receptor 3A)
- DDX28 (DEAD-box helicase 28)
- CALM1 (calmodulin 1)
- HTR2C (5-hydroxytryptamine receptor 2C)
- DGCR6L (DiGeorge syndrome critical region gene 6 like)
- ZNF451 (zinc finger protein 451)
- DMXL2 (Dmx like 2)
- GATA3 (GATA binding protein 3)
- FEV (FEV transcription factor, ETS family member)
- TNFRSF4 (TNF receptor superfamily member 4)
- PMEPA1 (prostate transmembrane protein, androgen induced 1)
- DAP (death associated protein)
- SLC37A4 (solute carrier family 37 member 4)
- RAB11FIP2 (RAB11 family interacting protein 2)
- MBD3 (methyl-CpG binding domain protein 3)
- BET1 (Bet1 golgi vesicular membrane trafficking protein)
- XPNPEP2 (X-prolyl aminopeptidase 2)
- CD40 (CD40 molecule)
- RAB3GAP2 (RAB3 GTPase activating non-catalytic protein subunit 2)
- AK2 (adenylate kinase 2)
- PKLR (pyruvate kinase L/R)
- CLSTN1 (calsyntenin 1)
- P4HTM (prolyl 4-hydroxylase, transmembrane)
- CDK10 (cyclin dependent kinase 10)
- EFR3B (EFR3 homolog B)
- CAT (catalase)
- RUNX1 (RUNX family transcription factor 1)
- ACOT11 (acyl-CoA thioesterase 11)
- EGR1 (early growth response 1)
- GAPDH (glyceraldehyde-3-phosphate dehydrogenase)
- MAPKBP1 (mitogen-activated protein kinase binding protein 1)
- KIF5C (kinesin family member 5C)
- DDB2 (damage specific DNA binding protein 2)
- ATP5F1D (ATP synthase F1 subunit delta)
- CCL5 (C-C motif chemokine ligand 5)
- IQGAP1 (IQ motif containing GTPase activating protein 1)
- ALX3 (ALX homeobox 3)
- KLHL26 (kelch like family member 26)
- NALF2 (NALCN channel auxiliary factor 2)
- ATP2B3 (ATPase plasma membrane Ca2+ transporting 3)
- C11orf71 (chromosome 11 open reading frame 71)

Down-regulated or lower (179):
NUP133, ADO, NPEPL1, CBLL1, ASB9, PACSIN3, P2RY2, CALM1, CBFA2T2, LILRB2, COCH, SERPINB13, TCF3, BID, RAB11B, ISG20, KDELR3, EGFR, ARHGEF16, HSD17B11, ADH5, ZSCAN2, TCF20, CLEC7A, EIF3M,
LSM5, MFAP3L, ZMYM2, GSTM1, STXBP2, AASDHPPT, GAPDH, FERRY3, CDH6, ATG4A, ZNF783, SSTR3, BCLAF1, CREB1, GTF2H2B, ZXDC, ZNF132, NAV2, NUP98, HOXC10, DYRK1B, PPP1R3A, CDKL3, PPP1R14B, ATXN10,
DNAH9, ERLIN1, P2RY14, NRIP3, DENR, RANBP2, ASRGL1, NQO2, SNCA, ACTL8, REEP4, CFP, ZNHIT2, ZNHIT6, NCKAP1, JAK2, EPS8L2, KIF5C, DYNC2LI1, TM9SF1, OR7E47P, ALDH18A1, PLXDC1, ADCY2, ASS1,
CACYBP, RRP8, ZNF79, RBM15B, H4C4, SLC22A1, H3C3, GLP2R, KIAA0753, PRR16, MAIP1, ABI2, LMF2, DECR2, CYP1A1, NPHP4, TMEM267, AP3D1, PECR, ASF1A, CDHR1, IFI44L, CYP2W1, PYGL, NPHS2,
TEFM, RENBP, IMPDH1, KIFBP, SLC29A1, RREB1, RETREG2, RBCK1, SPINK2, ZNF787, RPL18, EIF5A, MTF2, COIL, YRDC, RPA1, NFATC4, PLXNA1, ATP6V0A4, ANGPT2, LGI2, HLA-DQB2, ACOX1, RFPL2, IDH3A,
CETN3, CSGALNACT2, KBTBD11, FOSL1, MVB12B, PIN1, CEP97, NOAZFP, CD52, RIMS2, PLSCR2, ZSWIM1, SRGN, CNOT8, PTPN21, PLK1, IGFALS, GJB5, ACSL5, JMJD7, CCDC25, AURKA, MACF1, CRYZ, PTGER3,
PTK2B, ANK2, SOD2, LGR4, MAP1LC3C, ZNHIT3, HBB, ZSCAN5A, GLP1R, GDPD5, GFPT1, IER3IP1, FAM131B, LCOR, KIR2DL2, SRC, ZWILCH, GRID2, SEC63, TLK1, ERC2, SLC30A10, FIS1, EBP, PDGFRA,
PTN, ZSCAN18, KLK2, ARHGAP33

Set: CPC014 SKB 24H-e3380-10.0
